# A549 PHA-680632 10NM 72H

Organism: Homo sapiens
Source: Enrichr library Sciplex Drug Perturbation Signatures 2025
Set type: genes differentially expressed after treatment with a drug or compound
Resource: https://jaspar.elixir.no/

Up-regulated or higher (499):
AARS1, ABCC3, ABCC4, ABCC6, ABLIM1, ADAM17, ADGRV1, AFF1, AFF4, AFTPH, AGO2, AHCYL2, AHI1, AK1, AK3, AKR1B1, AKR1C1, AKT3, ALS2, AMIGO2, ANK2, ANK3, ANKRD12, ANKRD17, ANO5,
AOPEP, AP1S3, APBB2, APP, APTX, ARF4, ARFGEF1, ARHGAP18, ARHGAP26, ARHGAP32, ARHGAP5, ARHGAP9, ARHGEF28, ARHGEF3, ARID1B, ARID2, ARIH1, ARL5B, ASCC1, ASPH, ATF3, ATP1B1, ATP6V0A1, ATXN2, BAZ1A,
BAZ2B, BCAS3, BHLHE40, BICD1, BICDL1, BMERB1, BMPR1B, BMPR2, BNIP3L, BRAF, BRD10, BSDC1, BTAF1, BTG1, BTRC, CACNA1D, CACNA2D1, CACNG8, CALD1, CAPN2, CARS1, CASD1, CBFA2T2, CCDC14, CCDC91,
CCND3, CCNJL, CCNT1, CD2AP, CD55, CD59, CD81, CDC42BPA, CEACAM1, CEP170, CEP192, CERCAM, CFAP44, CFH, CHD6, CHD9, CHGB, CHST11, CLASP2, CLDN2, CLIP2, CLTC, CLU, CNKSR2, CNKSR3,
CNTN1, CNTNAP3, CNTNAP3B, COL5A2, COQ10B, CP, CPEB2, CPLANE1, CSGALNACT1, CST1, CST3, CSTPP1, CTCF, CTNNB1, CTSD, CUX1, CYFIP1, CYP24A1, CYSTM1, DAPK1, DDIT3, DDX39B, DENND1B, DGKD, DIAPH2,
DNAAF9, DNAH14, DNAJC10, DNPEP, DOCK1, DOCK7, DOCK9, DST, DUSP4, DUSP5, ECHDC2, EEF2, EGFR, EGR1, EHBP1, EIF1, EIF2S2, EIF4G3, ELF2, ELOF1, ENOSF1, EPB41L1, EPHX1, EPS8, ERRFI1,
ETF1, EXOC5, FAM177A1, FAM222B, FANCL, FBXL20, FBXO17, FBXW7, FBXW8, FCGBP, FER, FGD6, FHIT, FILIP1, FN1, FOSL1, FOXN3, FRMD3, FRY, FRYL, GAA, GARRE1, GCLM, GCNT2, GCNT3,
GDPD1, GLG1, GLS2, GNPTAB, GOLGA1, GOLM1, GPCPD1, GPRC5A, GRAMD1B, GRB10, GULP1, HEATR5A, HEATR5B, HERC4, HIF1A, HIP1, HLCS, HSD17B14, IDE, IGF2BP3, IGSF11, INO80D, IRAK2, ITGA2, ITGAV,
ITPR2, ITSN1, JUP, KANK1, KBTBD2, KCNT2, KHDC4, KIAA0319L, KIDINS220, KLHDC2, KLHL24, KLHL28, KLHL5, KPNA1, L3HYPDH, LAPTM4A, LARS1, LDLRAD4, LETMD1, LGR4, LHFPL2, LIMA1, LINGO2, LITAF, LMNA,
LOC102724023, LPP, LRMDA, LRP10, LRRC23, LRRFIP1, LRRK2, LSM14A, MACROD2, MAML3, MANBA, MAP1LC3B, MAPK6, MAST4, MBNL1, MBNL2, MCCC1, MCTP1, MDM2, MEF2A, METTL23, MGLL, MGRN1, MIDEAS, MIPOL1,
MITF, MKLN1, MLLT10, MLPH, MORF4L2, MPST, MTA3, MTHFD1L, MYLIP, MYO5C, MYO9A, MYO9B, N4BP2L2, NAPEPLD, NBAS, NCKAP1, NCOA7, NCOR1, NDFIP1, NDRG1, NEDD4, NFAT5, NGLY1, NIPAL3, NOP58,
NOSTRIN, NPEPPS, NR1D2, NR3C1, NR4A1, NRG1, NSD3, NTN4, NUDCD3, OGT, OPHN1, ORAI2, OSBPL9, OSER1, OSMR, OST4, OXSR1, P2RX4, P3H4, PACS1, PACS2, PALLD, PAQR5, PCDH9, PCDHB16,
PCED1B, PCSK6, PDE1C, PDE7A, PDLIM1, PEDS1, PER2, PGAP2, PGM2L1, PHC3, PI4KA, PI4KB, PIGB, PIK3C2A, PILRA, PIP4K2A, PIR, PITPNA, PLA2R1, PLCB1, PLCE1, PLCXD3, PLEKHA1, PLEKHA5, PLEKHH2,
PLIN4, PLPP1, POC1B, POLR1A, PON2, PPM1D, PPP1R9A, PPP6R2, PRKAR2A, PRKCI, PSEN1, PTBP3, PTGR1, PTPRK, PTPRM, RAB6A, RAD51B, RALGAPA1, RALGAPA2, RANBP10, RAP1B, RAPH1, RARRES1, RB1CC1, RBMS1,
RBMS2, RDH10, REPS1, RERG, RHEB, RICTOR, RIN2, RIOK3, RND1, RNF149, RORA, RPAP2, RPL13A, RPS27A, RPS6KA3, RPS6KA5, RRBP1, S100A10, SAMD12, SBF2, SCAI, SCYL2, SEL1L3, SERINC5, SERPINE1,
SETBP1, SGMS1, SGPP1, SIAH2, SLC11A2, SLC20A1, SLC23A1, SLC2A13, SLC30A9, SLC35B4, SLC35F3, SLC38A1, SLC38A2, SLC44A1, SLC4A7, SLC7A11, SLC7A5, SLMAP, SLX4IP, SMARCA4, SMARCC1, SMIM14, SNX24, SNX25, SOS1,
SPACA6, SPAG9, SPG7, SPINT2, SPRED2, SQSTM1, SREBF1, SREBF2, SRFBP1, STAT3, STK40, STRA6, SUPT16H, SUPT3H, SUPT6H, SVIL, SWAP70, SYAP1, SYT1, TACC1, TACC2, TANK, TAOK1, TAOK3, TBC1D4,
TBC1D5, TBCK, TBXAS1, TCP11L1, TES, TFDP2, THSD7A, THUMPD2, TIGAR, TIPARP, TM4SF1, TM4SF20, TMEM135, TMEM143, TMEM248, TMEM260, TMEM41B, TMTC2, TNFRSF10B, TNFRSF10D, TNFSF15, TNRC6B, TNS3, TPD52L1, TPM4,
TPST1, TRA2A, TRERF1, TRIM56, TRIO, TRIOBP, TSEN2, TSG101, TTBK2, TTC19, TTC28, TTC3, TTC7A, TULP4, TXNRD1, UACA, UBE2H, UBR1, UGDH, UGGT2, USP53, USP9Y, VAV3, VMP1, VPS45,
VSIG10, VSIG2, VWA8, WASHC4, WDFY2, WDPCP, WSB1, XIAP, YARS1, ZBTB1, ZBTB20, ZCCHC7, ZDHHC9, ZFC3H1, ZFP36L1, ZFYVE9, ZKSCAN1, ZNF394, ZNF609, ZNF644, ZNF75D, ZSCAN5A, ZSWIM5, ZSWIM7

Down-regulated or lower (499):
AAK1, AATF, ABCC1, ABCC2, ABL1, ABR, ABTB3, ACSL3, ACTG1, ACTN4, ACTR3, ADGRA3, ADNP, AGAP1, AGTPBP1, AKAP13, AKR1B10, AKR1C3, ALDH3A1, ANAPC11, ANAPC5, ANKRD28, ANXA1, ANXA2, ANXA4,
ANXA7, AP2A1, AP2B1, AP2S1, ARHGAP11B, ARHGAP21, ASPM, ATG7, ATP13A3, ATP2A2, ATP8B1, ATXN7L1, BASP1, BAZ1B, BICC1, BLTP2, BLTP3B, BRIP1, BSG, BZW2, CA12, CALR, CAMSAP2, CANX, CAPNS1,
CASTOR2, CCDC88A, CCNB1, CCND1, CCT7, CD63, CDC27, CDHR3, CDK12, CDK6, CEACAM6, CEMIP2, CENPF, CENPP, CEP112, CEP128, CFDP1, CKAP2L, CKAP5, CLINT1, CLPTM1, CMIP, CNOT4, CNOT6, COA1,
COASY, COBL, COMMD1, COX4I1, COX5A, COX6B1, COX8A, CPNE1, CPPED1, CPSF1, CREBBP, CRIM1, CRLF3, CSDE1, CSE1L, CTNNA1, CTPS2, CUL1, CUL3, CUL4A, CYRIB, DBF4, DBF4B, DCBLD2, DDTL,
DENND5B, DHDDS, DHX29, DHX9, DIAPH1, DIAPH3, DIS3L2, DNA2, DNASE1, DNM2, DNMT1, DOCK5, DPP8, DTNBP1, DUSP16, DYNC1H1, DYRK1A, ECT2, EEF1D, EFNA5, EGLN1, EIF3I, EIF3K, EIF4G2, EIF5AL1,
ELL2, EML4, EMP2, ENAH, ENO1, ENSA, EP400, EPC1, EPS15, ERC1, ETV6, EVA1C, EZH2, FADS2, FAF1, FANCI, FAT1, FBXO11, FBXO28, FBXW4, FCHO2, FDPS, FGD4, FLNA, FLNB,
FLOT1, FMN1, FNDC3B, FOXK2, FTL, GABRB3, GALNT10, GAPDH, GATAD2A, GATAD2B, GDI2, GLI2, GLYR1, GMDS, GNPDA1, GOLGA4, GOSR1, GPATCH2, GPATCH8, GPBP1, GPC6, GPHN, GPR39, GRAMD1A, GSTCD,
GSTP1, HACD2, HADHA, HDAC2, HDAC8, HDGFL3, HIPK2, HJURP, HNRNPC, HNRNPH1, HNRNPU, HP1BP3, HSDL2, HSP90AA1, HSP90B1, HSPA5, HSPA8, HSPD1, HUWE1, IDH3B, IGFBP3, IKBIP, ILF3, ILRUN, IMMP2L,
INPP4B, IQGAP1, ITFG1, ITGB4, JAK1, JMJD1C, KANSL1, KAT6A, KATNIP, KCMF1, KDELR1, KIF11, KIF4A, KIF5B, KIFC3, KMT2C, KMT2E, KNL1, KPNA3, KPNB1, KRT18, KRT19, KRT7, KRT8, KRT81,
KYNU, LAMB1, LARP1, LARP4B, LATS1, LCLAT1, LDHA, LIMCH1, LIN9, LMAN1, LOC112694756, LRIF1, LRIG1, LRP5, LRP8, LRPAP1, LRPPRC, MACF1, MAP3K13, MAP4, MAP4K4, MAP7, MBTD1, MCU, MDN1,
MECP2, MED13L, MED27, MEGF9, MELTF, METTL16, MGME1, MGST1, MGST3, MIA2, MICU1, MINK1, MKI67, MLEC, MORC4, MPG, MSN, MTDH, MUC5AC, MUSK, MYO10, MYO1E, NAA15, NAA50, NAP1L1,
NAP1L4, NCAPD2, NCAPG2, NCOA3, NDE1, NDUFA10, NEDD4L, NEK9, NFIA, NFX1, NHS, NINL, NLN, NPC1, NRCAM, NRDE2, NRP1, NUCKS1, OLA1, P4HB, PA2G4, PAPPA, PARD3, PARD3B, PARN,
PBX1, PCNA, PDE10A, PDE3A, PDE4B, PDE4D, PDE7B, PDE8A, PDIA3, PDIA6, PDS5A, PEAK1, PFDN5, PGAP1, PHKA2, PHPT1, PHTF2, PIGO, PKM, PKP4, PLCH1, PLIN3, PLS1, POLA1, POLR2L,
POU2F1, PPIB, PPP1R12A, PPP2R2A, PPP4R3A, PRAG1, PRC1, PRDX1, PRKCA, PRKDC, PRPF38B, PRPF40A, PRPF8, PRR11, PRR12, PRRC2C, PSD3, PSMD1, PSMD14, PTGES3, PTMS, PUS7, PVR, QKI, RAB10,
RAB27B, RAB35, RABEP1, RABL3, RAI14, RALY, RAP1GAP2, RARS1, RBFOX3, RBM14-RBM4, RBM3, RBM47, RC3H1, RDX, REV3L, RGS20, RHOBTB1, RHPN2, RNF111, RNF115, RNF168, RNF19A, RNF43, RNGTT, ROBO1,
ROCK2, RPL19, RPL23, RPL23A, RPL27A, RPL29, RPL35, RPL4, RPL5, RPLP0, RPLP1, RPLP2, RPS10, RPS12, RPS18, RPS2, RPS3, RRM1, RRP1B, RSBN1L, RSRC1, RTN4, RTTN, RUFY1, SAE1,
SCD, SENP5, SEPTIN9, SET, SF3B1, SFSWAP, SFXN5, SH3D19, SH3RF1, SHANK2, SHTN1, SIL1, SIPA1L3, SLC12A2, SLC39A11, SLC3A2, SLC45A4, SMAD2, SMAD3, SMCHD1, SMG6, SNRPB, SPATS2, SPTBN1, SRGAP1,
SSU72, ST6GAL2, STAU2, STRN3, SUCLG2, SYNE2, TADA2A, TAF1, TAF15, TAGLN2, TAMM41, TBCA, TBL1XR1, TCF7L2, TFRC, TGFBR2, TGM2, TKT, TLE1, TLK2, TMC5, TMED10, TMEM131, TMEM156, TMOD3,
TMSB10, TNRC18, TNRC6A, TOM1L2, TOP2A, TP63, TPCN1, TPD52, TPI1, TPM2, TPX2, TRAPPC9, TUBA1B, TUBB, TXNDC12, UBA2, UBAP1, UBE2D3, UBE2G1, UBE2O, UBL4A, UBR2, UBTF, VAMP2, VCL,
VCP, VIM, VKORC1L1, VPS13B, VPS72, WAC, WDHD1, WDR33, WDR43, WTAP, WWC1, WWTR1, XRCC5, YIPF5, YWHAZ, ZBTB38, ZC3HAV1, ZFAND6, ZNF207, ZNF292, ZNF567, ZRANB3, ZSWIM6, ZWILCH
